Organism: Homo sapiens
Source: Enrichr library LINCS L1000 Chem Pert
Set type: genes differentially expressed after treatment with a drug or compound
Resource: https://clue.io/

Up-regulated or higher (31):
- SNX6 (sorting nexin 6)
- ADRB3 (adrenoceptor beta 3)
- EPM2A (EPM2A glucan phosphatase, laforin)
- CARMIL1 (capping protein regulator and myosin 1 linker 1)
- REX1BD (required for excision 1-B domain containing)
- CIB2 (calcium and integrin binding family member 2)
- ARHGAP35 (Rho GTPase activating protein 35)
- ARID5B (AT-rich interaction domain 5B)
- ATF7IP (activating transcription factor 7 interacting protein)
- DKFZP434A062 (uncharacterized LOC26102)
- DPT (dermatopontin)
- ADK (adenosine kinase)
- PTPRO (protein tyrosine phosphatase receptor type O)
- ACSF2 (acyl-CoA synthetase family member 2)
- ASAP3 (ArfGAP with SH3 domain, ankyrin repeat and PH domain 3)
- CHRD (chordin)
- ABCC6 (ATP binding cassette subfamily C member 6)
- ATP6V0E1 (ATPase H+ transporting V0 subunit e1)
- ADCY9 (adenylate cyclase 9)
- EI24 (EI24 autophagy associated transmembrane protein)
- CAPN10 (calpain 10)
- NPRL2 (NPR2 like, GATOR1 complex subunit)
- MIIP (migration and invasion inhibitory protein)
- IMPG1 (interphotoreceptor matrix proteoglycan 1)
- CDKN2D (cyclin dependent kinase inhibitor 2D)
- TDRD3 (tudor domain containing 3)
- IGF2R (insulin like growth factor 2 receptor)
- KCNA2 (potassium voltage-gated channel subfamily A member 2)
- GPRASP3 (G protein-coupled receptor associated sorting protein family member 3)
- DYNC1LI2 (dynein cytoplasmic 1 light intermediate chain 2)
- ALPG (alkaline phosphatase, germ cell)

Down-regulated or lower (28):
NUSAP1, JPT2, CHIC2, EGFL6, GPR65, CYP7B1, KLHL21, ST7, IARS2, EPB41L1, ANGPTL2, CYLD, SLC19A4P, NOSIP, KXD1, RFC2, CISD1, BTG3, BECN1, HIF1AN, PFKL, C3, EXOSC5, ATP8B4, IPO13,
ERAP1, TUBB6, EED

Set: CPC014 MCF7 6H-s1122-10.0
